Organism: Mus musculus
Source: Enrichr library SysMyo Muscle Gene Sets
Set type: genes differentially expressed in disease samples or models against controls
Resource: http://sys-myo.rhcloud.com/

Up-regulated or higher (190):
Abhd4, Abtb2, Acta1, Actc1, Actn3, Adamts2, Adamtsl3, Afap1l2, Ak1, Aldh6a1, Amacr, Angpt1, Aopep, Apobec2, App, Atf6, Atp6v0d1, Atxn7l3b, Best1, Bhlhe40, Casp12, Cavin4, Cbr2, Ccdc141, Ccdc8,
Ccdc80, Cdh13, Cdkn1a, Cercam, Cfh, Chrna1, Clybl, Col6a1, Col6a2, Col8a2, Copz2, Cox6a2, Cox8b, Cp, Cpq, Dclk1, Dennd2b, Dll1, Dnajb9, Dop1b, Eda2r, Endod1, Enho, Enox1, Ephb6,
Etfrf1, Fam13c, Fam20a, Fam8a1, Fbn1, Fhl1, Fn1, Fndc1, Fst, Fstl1, G0s2, Gadd45a, Gbp2, Gbp2b, Ghr, Gns, Gxylt2, H19, H3c15, Hdac11, Hexa, Hspb2, Iffo1, Ifitm2, Igdcc4,
Igfbp4, Irs1, Itga7, Itgb5, Itm2b, Jsrp1, Kdm3a, Kdm7a, Kif26b, Klhl24, Klhl30, Klhl41, Krt10, Laptm4b, Ldb3, Lincmd1, Lmod3, Ltbp4, Ltc4s, Lxn, Lynx1, Map1lc3a, Map2k5, Mb, Medag,
Mef2a, Mef2c, Mfap5, Mmp14, Mmp2, Mpv17, Mtch1, Mxd4, Myh3, Mylip, Mylpf, Mymk, Mymx, Myog, Myom2, Myom3, Nbr1, Ncoa1, Ndrg1, Ngly1, Nid2, Olfml2b, Otud1, Pbxip1, Pcmtd1,
Pcmtd2, Pde5a, Pdgfc, Pdgfrl, Pdlim3, Pdp1, Pik3ip1, Plaat3, Plat, Pmaip1, Postn, Ppp3ca, Prickle1, Ptgis, Pxdn, Pycr1, Rap1gap2, Rnf11, Rnf150, Robo1, Rtn2, S100a1, Scrn1, Sdc2, Sema6a,
Serf2, Serinc3, Sertad4, Sgca, Sgcb, Sh3bgr, Slc29a1, Slc40a1, Slc7a2, Smim10l1, Sparc, Sspn, St3gal5, Stk17b, Styxl2, Sulf1, Susd6, Syap1, Synpo2l, Tcf4, Tcp11l2, Tgfbr2, Tmem53, Tnnc1, Tnnc2,
Tnni2, Trabd2b, Trappc6a, Trdn, Trim63, Tspan8, Tspyl4, Ttc28, Ucp2, Unc45b, Vwa5a, Wfs1, Ypel3, Zbtb4, Zfp36l1

Gene list: MGS1103 Murine C2C12 myotube 4p5d diff InhibitionERK5 v 0d diff GSE25827
Study: GSE25827
